2-Phenylmelatonin
Homo sapiens, Enrichr library LINCS L1000 Chem Pert Consensus Sigs

Set type: genes differentially expressed after treatment with a drug or compound
Resource: https://maayanlab.cloud/sigcom-lincs/#/Download

Up-regulated or higher (247):
ABCG2, ABHD17B, ACLY, ACOX2, ACTC1, ADAM10, ADORA2B, AKR1B10, AKR1C3, ALDH1A1, ALDH1B1, ALDH3A1, ANP32A, ANXA1, AP3B1, APEX1, AQP3, ASPH, ATG5, AZGP1, AZU1, B9D1, BAG2, BTG1, C1QBP,
CALML5, CANX, CAP2, CAPN6, CAPRIN1, CCDC86, CCNA2, CCND2, CD59, CD99, CDC37, CEACAM6, CHST2, CLPX, COL9A3, COMMD10, COMT, CPA3, CSTA, CTSS, CXCL10, CYBA, CYC1, CYP27A1, CYP2J2,
DDOST, DHRS2, DHRS9, DIXDC1, DMXL2, DNAJA3, DNAJC7, DUSP1, DYRK4, EEF1D, EIF2S3, EIF3A, EIF5, EIF5A, ELAVL1, EMP3, EXOC5, FABP5, FABP7, FAM216A, FBN2, FCER1A, FCGRT, FDX1, FHL2,
FKBP11, FLNB, FMO3, FNDC3B, FRY, FST, FXYD3, GABPA, GART, GDE1, GLIPR1, GLRX3, GLUL, GOLIM4, GPR37, GPRC5A, GPX1, GPX2, HACD3, HDGFL3, HILPDA, HLA-DRA, HMGA2, HOMER3, HSPA4,
HSPB1, ID1, ID3, IDH2, IFIT1, IFRD2, IGFBP3, ISG15, ITGA6, ITM2C, ITPRID2, JAM3, JCHAIN, KANK1, KIF5B, KRT13, KRT19, KRT5, KRT6A, LDHB, LMNB2, LPXN, LTF, LY6D, LYRM2,
LYZ, ME2, MEIS2, MELK, MIF, MPO, MRPL23, MRPL35, MRPL42, MRPS12, MRPS18B, MRTO4, MSMB, MUC4, MX1, MYB, MYC, NDRG2, NDUFA7, NELL2, NETO2, NFE2L2, NFYA, NME4, NOL3,
NR1H2, NREP, NRN1, NTS, OSGEPL1, OXA1L, P4HB, PAICS, PAM16, PCLAF, PDAP1, PDE4B, PDE8A, PDE8B, PDLIM4, PDSS1, PEG3, PERP, PGC, PHKA1, PIGP, PITX1, PLIN3, PLN, PLPP3,
PNO1, POSTN, PPIB, PPP1R3C, PPP4R3A, PRDX3, PRMT5, PRTN3, PTP4A1, RAC2, RANBP1, RBBP4, RBM3, RCBTB2, RDX, RFC2, RGCC, RHOB, RMND1, RNH1, RPP14, RRS1, RSL1D1, RSL24D1, RXRA,
S100A2, S100A7, S100P, SCAF8, SDC1, SELENOT, SERPINB2, SERPINI1, SET, SHC1, SLC16A1, SLC22A4, SLC27A2, SLC4A4, SMAD4, SPRR3, SRP72, SRSF1, SRSF10, SRSF7, TAF9B, TESC, TFDP1, TFPI2, TMEM123,
TMEM230, TMEM47, TOMM22, TPM4, TTLL4, TXN, UBE2E3, UBE2G2, UCK2, UGP2, URI1, USP13, VRK2, YAP1, YBX3, YIPF5, YWHAH, ZBTB35, ZC3H4, ZKSCAN1, ZNF207, ZNF91

Down-regulated or lower (247):
LBH, S100A13, PHTF2, PFKFB3, TUBA4A, ELF4, ACSL1, PTP4A2, YTHDF3, KLK11, RRBP1, LIF, DCN, ATP8A1, SRGN, F13A1, MAP3K4, FAH, FOSB, MXRA7, CRISPLD2, ECM1, HSPA1A, PLA2G15, CAMSAP2,
UGCG, BNIP3, SLC25A44, TPST1, PDGFRA, TUBB2B, ZC3H12A, KLF10, NAA50, GBP2, CBLB, ITGAV, GNPTAB, FDFT1, NMNAT2, ATP9A, APPBP2, TCN1, CRISP3, DPYD, TPST2, CYP1B1, SCPEP1, KAT2B, LEPROTL1,
CXCL1, SIDT2, ABCC4, WDR47, AREG, COL6A1, HADHB, SACM1L, SPINK2, PDGFRL, DPYSL3, VDR, TM9SF2, SEC24A, LUM, UCP2, VCL, MAP3K5, SMC1A, GCA, AQP1, DPYSL2, ITM2A, IGFBP2, PPP1R16B,
PCK1, LY75, SLC30A1, BLCAP, SECISBP2L, NNMT, FAM3C, BHLHE40, SCML1, CXCL6, CCNA1, BAZ2B, CRYBG1, SGPL1, AREL1, TUBB2A, AGTR1, SARAF, IL1RAP, JAG1, WWP2, RBP4, CXCL2, STK17A, LAPTM4B,
CLEC3B, PIK3C2A, ENC1, GSTM3, BLVRA, IL32, LGALS8, SLC12A8, PPIE, OLFML3, UBE2D1, CEMIP2, APOD, PLA1A, G3BP1, KCTD12, PEG10, DAB2, S100A6, KLHL2, WT1, PAPSS2, ATP6V0E1, LEPR, ZCCHC24,
HMGCS1, TBPL1, GLS, BST2, PTGIS, ERG28, ATP6V1B2, BNIP3L, UBA1, ENTPD4, PLEKHB2, NMU, PRKAR1A, MLPH, GALNT10, TSPYL5, MXRA5, CLDN10, GOLGA8H, MAF, RNMT, IL13RA2, GPR137B, HMGCR, CXCL14,
BCL10, NR4A1, RAI2, PTGDS, GMNN, EGR3, GREB1, WDTC1, ASS1, CDIPT, IL1R1, SUSD6, RDH11, ATP6AP2, COMP, AMIGO2, MSMO1, CAP1, DHCR24, SLC25A4, HECTD3, SH3BP5, PRSS21, LAMC2, TRAF5,
PAEP, ADAMTS5, EGR2, ZCCHC14, GOLGA8A, SCNN1A, SULT1C2, DUSP6, PTPRA, CELSR2, OSBPL8, CYTH1, HNRNPH2, ARHGEF3, TNFRSF10B, SIRT1, ACBD3, FOXO4, CXCL8, IGF1, PLOD2, TMEM97, GFPT2, CSRP1, ADCY1,
PPP4R1, SH3BGRL3, PIM1, ATMIN, RGS16, HACD2, RUBCN, THBS2, TAX1BP3, CMC2, SKAP2, TMX4, PTGER4, TSPAN13, SELENOP, MPRIP, EPB41L2, GOLM1, ARHGEF12, PTX3, GCH1, SFXN3, TBC1D4, SUCO, ADARB1,
RAP1GAP, ASAH1, CTSW, TRIB1, SRD5A1, PTPRE, SLC67A1, DEFB1, C2CD2L, MMP2, HOMER1, PTPN1, MMD, CLIC5, FBLN1, RNF144A, SLC19A2, PHLDA2, HP, DNAJB1, RAP1A, E2F3
